Set: BRD-K49669041_BX-912_HEPG2_24_h_3.33_um
Species: Homo sapiens
Database: Harmonizome dataset LINCS L1000 CMAP Signatures of Differentially Expressed Genes for Small Molecules
Set type: small molecule perturbation
Association: gene-small molecule associations by differential expression of gene following small molecule perturbation
Measurement: gene expression by L1000 assay

Increased expression (35):
- ABCC3 (ATP binding cassette subfamily C member 3)
- AKR1C3 (aldo-keto reductase family 1 member C3)
- ALCAM (activated leukocyte cell adhesion molecule)
- AMIGO2 (adhesion molecule with Ig like domain 2)
- ANXA1 (annexin A1)
- BASP1 (brain abundant membrane attached signal protein 1)
- CCN1 (cellular communication network factor 1)
- CD47 (CD47 molecule)
- CLC (Charcot-Leyden crystal galectin)
- CTSZ (cathepsin Z)
- CXCL14 (C-X-C motif chemokine ligand 14)
- CYP2A6 (cytochrome P450 family 2 subfamily A member 6)
- FHL1 (four and a half LIM domains 1)
- GNG11 (G protein subunit gamma 11)
- GPRC5A (G protein-coupled receptor class C group 5 member A)
- H2BC12 (H2B clustered histone 12)
- HOXA10 (homeobox A10)
- HPGD (15-hydroxyprostaglandin dehydrogenase)
- HTATIP2 (HIV-1 Tat interactive protein 2)
- IDS (iduronate 2-sulfatase)
- INHBB (inhibin subunit beta B)
- ITGBL1 (integrin subunit beta like 1)
- KCNN4 (potassium calcium-activated channel subfamily N member 4)
- KRT81 (keratin 81)
- LOXL1 (lysyl oxidase like 1)
- MLPH (melanophilin)
- NKX2-1 (NK2 homeobox 1)
- NT5E (5'-nucleotidase ecto)
- NTRK2 (neurotrophic receptor tyrosine kinase 2)
- PPARG (peroxisome proliferator activated receptor gamma)
- S100A4 (S100 calcium binding protein A4)
- SDC4 (syndecan 4)
- SELENOW (selenoprotein W)
- TRIM2 (tripartite motif containing 2)
- TUBB6 (tubulin beta 6 class V)

Decreased expression (35):
- 1060P11.3
- AGT (angiotensinogen)
- ALDH1A1 (aldehyde dehydrogenase 1 family member A1)
- CFB (complement factor B)
- CFI (complement factor I)
- CHPT1 (choline phosphotransferase 1)
- COL9A3 (collagen type IX alpha 3 chain)
- DSP (desmoplakin)
- ELOVL2 (ELOVL fatty acid elongase 2)
- FGFR3 (fibroblast growth factor receptor 3)
- GATM (glycine amidinotransferase)
- GPM6A (glycoprotein M6A)
- GPM6B (glycoprotein M6B)
- GSTA4 (glutathione S-transferase alpha 4)
- HP (haptoglobin)
- IDH2 (isocitrate dehydrogenase (NADP(+)) 2)
- IFITM1 (interferon induced transmembrane protein 1)
- IFITM3 (interferon induced transmembrane protein 3)
- LCN2 (lipocalin 2)
- LRIG1 (leucine rich repeats and immunoglobulin like domains 1)
- MME (membrane metalloendopeptidase)
- MSX1 (msh homeobox 1)
- MYLK (myosin light chain kinase)
- PEG3 (paternally expressed 3)
- PPFIBP2 (PPFIB scaffold protein 2)
- PTN (pleiotrophin)
- REG1A (regenerating family member 1 alpha)
- REG3A (regenerating family member 3 alpha)
- SCRG1 (stimulator of chondrogenesis 1)
- SERPINA3 (serpin family A member 3)
- SERPINA5 (serpin family A member 5)
- SPON1 (spondin 1)
- TIAM1 (TIAM Rac1 associated GEF 1)
- TMT1A (thiol methyltransferase 1A)
- VDAC1 (voltage dependent anion channel 1)
